LJP006 MDAMB231 24H-GSK-2126458-10
Homo sapiens, Enrichr library LINCS L1000 Chem Pert

Set type: genes differentially expressed after treatment with a drug or compound
Resource: https://clue.io/

Up-regulated or higher (98):
- VAT1 (vesicle amine transport 1)
- ITPR3 (inositol 1,4,5-trisphosphate receptor type 3)
- PRSS8 (serine protease 8)
- HS1BP3 (HCLS1 binding protein 3)
- SLC2A3 (solute carrier family 2 member 3)
- NEAT1 (nuclear paraspeckle assembly transcript 1)
- DDIT3 (DNA damage inducible transcript 3)
- ZC2HC1A (zinc finger C2HC-type containing 1A)
- PER1 (period circadian regulator 1)
- MTSS1 (MTSS I-BAR domain containing 1)
- HBP1 (HMG-box transcription factor 1)
- ANXA4 (annexin A4)
- SLC35A3 (solute carrier family 35 member A3)
- DUSP1 (dual specificity phosphatase 1)
- CTSA (cathepsin A)
- ATF3 (activating transcription factor 3)
- NPC1 (NPC intracellular cholesterol transporter 1)
- EFNA1 (ephrin A1)
- RALA (RAS like proto-oncogene A)
- IRS2 (insulin receptor substrate 2)
- LPIN1 (lipin 1)
- SLC7A7 (solute carrier family 7 member 7)
- FTH1 (ferritin heavy chain 1)
- CTSL (cathepsin L)
- SQSTM1 (sequestosome 1)
- TFPI (tissue factor pathway inhibitor)
- ABCC3 (ATP binding cassette subfamily C member 3)
- S100P (S100 calcium binding protein P)
- PTGS2 (prostaglandin-endoperoxide synthase 2)
- OPTN (optineurin)
- NDRG1 (N-myc downstream regulated 1)
- ZNF589 (zinc finger protein 589)
- TUBA1A (tubulin alpha 1a)
- RAP1GAP (RAP1 GTPase activating protein)
- MYRF (myelin regulatory factor)
- ANXA1 (annexin A1)
- ITGAV (integrin subunit alpha V)
- NEFL (neurofilament light chain)
- SLC16A6 (solute carrier family 16 member 6)
- CDK5RAP3 (CDK5 regulatory subunit associated protein 3)
- MME (membrane metalloendopeptidase)
- MAP1LC3B (microtubule associated protein 1 light chain 3 beta)
- RRAGD (Ras related GTP binding D)
- ABCG1 (ATP binding cassette subfamily G member 1)
- TMBIM1 (transmembrane BAX inhibitor motif containing 1)
- CFD (complement factor D)
- GPNMB (glycoprotein nmb)
- GLOD4 (glyoxalase domain containing 4)
- F13A1 (coagulation factor XIII A chain)
- TPP1 (tripeptidyl peptidase 1)
- CCL18 (C-C motif chemokine ligand 18)
- CEACAM6 (CEA cell adhesion molecule 6)
- MAFF (MAF bZIP transcription factor F)
- SULT1A1 (sulfotransferase family 1A member 1)
- KLF6 (KLF transcription factor 6)
- SULT1C2 (sulfotransferase family 1C member 2)
- TSC22D3 (TSC22 domain family member 3)
- PIK3IP1 (phosphoinositide-3-kinase interacting protein 1)
- H1-0 (H1.0 linker histone)
- BHLHE41 (basic helix-loop-helix family member e41)
- KLHL21 (kelch like family member 21)
- MAGEA3 (MAGE family member A3)
- RALGDS (ral guanine nucleotide dissociation stimulator)
- IGFBP3 (insulin like growth factor binding protein 3)
- DNAJB2 (DnaJ heat shock protein family (Hsp40) member B2)
- GPRC5B (G protein-coupled receptor class C group 5 member B)
- PTBP2 (polypyrimidine tract binding protein 2)
- GGA1 (golgi associated, gamma adaptin ear containing, ARF binding protein 1)
- CHN1 (chimerin 1)
- MAGEA6 (MAGE family member A6)
- POPDC3 (popeye domain cAMP effector 3)
- CD55 (CD55 molecule (Cromer blood group))
- ATF4 (activating transcription factor 4)
- POLR1D (RNA polymerase I and III subunit D)
- AHNAK2 (AHNAK nucleoprotein 2)
- ATP6V1G1 (ATPase H+ transporting V1 subunit G1)
- VNN1 (vanin 1)
- MXI1 (MAX interactor 1, dimerization protein)
- CXCL5 (C-X-C motif chemokine ligand 5)
- FAM50A (family with sequence similarity 50 member A)
- LAMP1 (lysosome associated membrane protein 1)
- LDLR (low density lipoprotein receptor)
- QPCT (glutaminyl-peptide cyclotransferase)
- PDGFC (platelet derived growth factor C)
- VEGFA (vascular endothelial growth factor A)
- GPX3 (glutathione peroxidase 3)
- IL1R1 (interleukin 1 receptor type 1)
- PERP (p53 apoptosis effector related to PMP22)
- RIOK3 (RIO kinase 3)
- SMPDL3A (sphingomyelin phosphodiesterase acid like 3A)
- SPINT1 (serine peptidase inhibitor, Kunitz type 1)
- RETREG2 (reticulophagy regulator family member 2)
- CRISP3 (cysteine rich secretory protein 3)
- BNIP3L (BCL2 interacting protein 3 like)
- AKAP12 (A-kinase anchoring protein 12)
- HMOX1 (heme oxygenase 1)
- DSG2 (desmoglein 2)
- GNAI1 (G protein subunit alpha i1)

Down-regulated or lower (123):
NDC80, NCAPG, FANCI, CEP55, SKP2, TMEM97, MCM6, PCLAF, SPRR1A, HSPA14, CDC20, FOXM1, HMGB2, SRM, MYBL2, UBE2C, DNMT1, NETO2, KRT17, MCM3, MAD2L1, EED, CRIM1, PLK1, ASPN,
TPX2, KIF20A, H4C3, KIF11, EZH2, NELL2, UBR7, RGS5, PCNA, UBE2S, NEK2, KRT14, NSD2, VRK1, MKI67, CDC25A, RRM2, TOP2A, CDCA3, POLE2, SLC1A4, ICMT, FEN1, NCAPD2, DEPDC1,
MYBL1, LMNB1, SHCBP1, CCNA2, TSPYL5, KRT5, MMP9, SFRP1, CENPF, CXCL14, ASF1B, DLGAP5, APOBEC3B, CCNB2, TMEM47, H2AX, TMPO, PBK, TK1, ZWINT, RACGAP1, SNRPE, RFC3, MATN2, MYCBP,
NUSAP1, CCND2, SLAMF7, MCM7, LAMP5, CCL19, AURKA, AUTS2, GINS1, CDC6, PRC1, FOSL1, CDK1, GINS2, KIF4A, MELK, CCNF, SSX2IP, TRIP13, YKT6, TUBG1, HNRNPAB, LTF, BIRC5, CCNB1,
DACH1, SUV39H1, DTL, MCM5, LOXL1, RTN1, LMNB2, S100A2, ASPM, CENPU, CDKN3, AGT, GMDS, STMN1, PTTG1, HMMR, MCM4, MEX3D, PLAC8, TDP1, BUB1, CCND1, GTSE1
